CPC014 HCC515 6H-geldanamycin-10.0
Homo sapiens, Enrichr library LINCS L1000 Chem Pert

Set type: genes differentially expressed after treatment with a drug or compound
Resource: https://clue.io/

Up-regulated or higher (67):
- ACBD3 (acyl-CoA binding domain containing 3)
- ACTN2 (actinin alpha 2)
- ANGPT2 (angiopoietin 2)
- ATP11B (ATPase phospholipid transporting 11B (putative))
- BATF (basic leucine zipper ATF-like transcription factor)
- BAZ2A (bromodomain adjacent to zinc finger domain 2A)
- BRD3OS (BRD3 opposite strand)
- BSPRY (B-box and SPRY domain containing)
- C5 (complement C5)
- CACYBP (calcyclin binding protein)
- CASP10 (caspase 10)
- CCL25 (C-C motif chemokine ligand 25)
- CFAP410 (cilia and flagella associated protein 410)
- CHST5 (carbohydrate sulfotransferase 5)
- CMC2 (C-X9-C motif containing 2)
- CNTN1 (contactin 1)
- CORO1A (coronin 1A)
- CRTAP (cartilage associated protein)
- DICER1 (dicer 1, ribonuclease III)
- DSG2 (desmoglein 2)
- EDA (ectodysplasin A)
- EIF3G (eukaryotic translation initiation factor 3 subunit G)
- EML3 (EMAP like 3)
- ENSA (endosulfine alpha)
- EPAS1 (endothelial PAS domain protein 1)
- EPN2 (epsin 2)
- FRS3 (fibroblast growth factor receptor substrate 3)
- GADD45A (growth arrest and DNA damage inducible alpha)
- GDI2 (GDP dissociation inhibitor 2)
- GID8 (GID complex subunit 8 homolog)
- GLO1 (glyoxalase I)
- GULP1 (GULP PTB domain containing engulfment adaptor 1)
- HAX1 (HCLS1 associated protein X-1)
- HBB (hemoglobin subunit beta)
- HSD17B11 (hydroxysteroid 17-beta dehydrogenase 11)
- HSP90B1 (heat shock protein 90 beta family member 1)
- HSPH1 (heat shock protein family H (Hsp110) member 1)
- IAPP (islet amyloid polypeptide)
- IARS1 (isoleucyl-tRNA synthetase 1)
- IFI44L (interferon induced protein 44 like)
- IGHM (immunoglobulin heavy constant mu)
- JUN (Jun proto-oncogene, AP-1 transcription factor subunit)
- LHX1 (LIM homeobox 1)
- MAPKAPK5-AS1 (MAPKAPK5 antisense RNA 1)
- MELK (maternal embryonic leucine zipper kinase)
- NPM1 (nucleophosmin 1)
- NREP (neuronal regeneration related protein)
- OSER1 (oxidative stress responsive serine rich 1)
- PHGDH (phosphoglycerate dehydrogenase)
- PKLR (pyruvate kinase L/R)
- PLXNA1 (plexin A1)
- PRKAG2 (protein kinase AMP-activated non-catalytic subunit gamma 2)
- PTK2B (protein tyrosine kinase 2 beta)
- RBFOX1 (RNA binding fox-1 homolog 1)
- RFPL2 (ret finger protein like 2)
- RITA1 (RBPJ interacting and tubulin associated 1)
- RPA2 (replication protein A2)
- SESN1 (sestrin 1)
- SLC30A10 (solute carrier family 30 member 10)
- SOD2 (superoxide dismutase 2)
- SOX11 (SRY-box transcription factor 11)
- SSBP2 (single stranded DNA binding protein 2)
- STIMATE (STIM activating enhancer)
- YJU2 (YJU2 splicing factor homolog)
- ZNF132 (zinc finger protein 132)
- ZNF586 (zinc finger protein 586)
- ZWILCH (zwilch kinetochore protein)

Down-regulated or lower (78):
- POLR1HASP (POLR1H antisense, pseudogene)
- STAC (SH3 and cysteine rich domain)
- ARL6IP4 (ARF like GTPase 6 interacting protein 4)
- NPRL3 (NPR3 like, GATOR1 complex subunit)
- RPAP1 (RNA polymerase II associated protein 1)
- CTSE (cathepsin E)
- DOCK2 (dedicator of cytokinesis 2)
- ATOX1 (antioxidant 1 copper chaperone)
- BCLAF1 (BCL2 associated transcription factor 1)
- AQP4 (aquaporin 4)
- CRK (CRK proto-oncogene, adaptor protein)
- ADAM28 (ADAM metallopeptidase domain 28)
- CD47 (CD47 molecule)
- FPGS (folylpolyglutamate synthase)
- LHX2 (LIM homeobox 2)
- CNOT1 (CCR4-NOT transcription complex subunit 1)
- KXD1 (KxDL motif containing 1)
- EI24 (EI24 autophagy associated transmembrane protein)
- AOX1 (aldehyde oxidase 1)
- DICER1 (dicer 1, ribonuclease III)
- CCL5 (C-C motif chemokine ligand 5)
- NALF2 (NALCN channel auxiliary factor 2)
- CCDC81 (coiled-coil domain containing 81)
- ZSCAN12 (zinc finger and SCAN domain containing 12)
- IGHM (immunoglobulin heavy constant mu)
- ALOX5AP (arachidonate 5-lipoxygenase activating protein)
- ZSCAN16 (zinc finger and SCAN domain containing 16)
- RAC2 (Rac family small GTPase 2)
- ADGRL4 (adhesion G protein-coupled receptor L4)
- AKAP9 (A-kinase anchoring protein 9)
- CLN3 (CLN3 lysosomal/endosomal transmembrane protein, battenin)
- BTBD3 (BTB domain containing 3)
- METTL4 (methyltransferase 4, N6-adenosine)
- IL15 (interleukin 15)
- KDELR2 (KDEL endoplasmic reticulum protein retention receptor 2)
- GATA1 (GATA binding protein 1)
- AHCYL2 (adenosylhomocysteinase like 2)
- PLEKHH3 (pleckstrin homology, MyTH4 and FERM domain containing H3)
- KCND3 (potassium voltage-gated channel subfamily D member 3)
- CD3E (CD3 epsilon subunit of T-cell receptor complex)
- CYP3A43 (cytochrome P450 family 3 subfamily A member 43)
- GAS8-AS1 (GAS8 antisense RNA 1)
- SOS2 (SOS Ras/Rho guanine nucleotide exchange factor 2)
- C10orf95 (chromosome 10 open reading frame 95)
- ZZEF1 (zinc finger ZZ-type and EF-hand domain containing 1)
- ALX3 (ALX homeobox 3)
- HAT1 (histone acetyltransferase 1)
- FDFT1 (farnesyl-diphosphate farnesyltransferase 1)
- PGGT1B (protein geranylgeranyltransferase type I subunit beta)
- ANKRD12 (ankyrin repeat domain 12)
- ARMC6 (armadillo repeat containing 6)
- NOP14-AS1 (NOP14 antisense RNA 1)
- CASKIN2 (CASK interacting protein 2)
- BLCAP (BLCAP apoptosis inducing factor)
- EIF2B3 (eukaryotic translation initiation factor 2B subunit gamma)
- BCKDHB (branched chain keto acid dehydrogenase E1 subunit beta)
- ZNF839 (zinc finger protein 839)
- ADAR (adenosine deaminase RNA specific)
- CELF2 (CUGBP Elav-like family member 2)
- CIB2 (calcium and integrin binding family member 2)
- AMDHD2 (amidohydrolase domain containing 2)
- ILK (integrin linked kinase)
- BMP7 (bone morphogenetic protein 7)
- ZYX (zyxin)
- EHMT1 (euchromatic histone lysine methyltransferase 1)
- BNC2 (basonuclin zinc finger protein 2)
- ATP2B1 (ATPase plasma membrane Ca2+ transporting 1)
- FOXD2 (forkhead box D2)
- LHCGR (luteinizing hormone/choriogonadotropin receptor)
- KRIT1 (KRIT1 ankyrin repeat containing)
- TFDP1 (transcription factor Dp-1)
- EIF5B (eukaryotic translation initiation factor 5B)
- CEP97 (centrosomal protein 97)
- FBXO9 (F-box protein 9)
- ANKRA2 (ankyrin repeat family A member 2)
- SPAG7 (sperm associated antigen 7)
- ZNF84 (zinc finger protein 84)
- ANAPC5 (anaphase promoting complex subunit 5)
